# CRCGN008_HEPG2_24H:C12

Organism: Homo sapiens
Source: Harmonizome dataset Carcinogenome Chemical Perturbation Carcinogenicity Signatures
Set type: small molecule perturbation
Association: gene-small molecule perturbation associations by differential expression of gene following small molecule perturbation
Measurement: gene expression by L1000 assay

1,1,1-trichloroethane, technical grade 1.22 um perturbation at 24 h in HEPG2 (Carcinogenome)

Increased expression (42):
UBQLN2, ATP11B, INPP4B, NOTCH1, ADRB2, HOXA10, NUDT9, KCNK1, MAPKAPK5, EGF, ABHD4, CYCS, IKBKE, STIMATE, CENPM, SRC, CHEK2, GATA2, PMM2, CHN1, HOXA10-HOXA9, DDTL, BPHL, PDSS1, MAST2,
UFM1, CEP57, GDPD5, TMEM106C, MCMBP, RPAP3, METRN, RRS1, BIRC2, PLOD3, MAD2L1, UBXN8, SLAMF7, OSR2, LYSET, UBE2J1, SUMF2

Decreased expression (52):
- GNAS (GNAS complex locus)
- DHRS7 (dehydrogenase/reductase 7)
- GOLT1B (golgi transport 1B)
- CCDC86 (coiled-coil domain containing 86)
- ALDH1A1 (aldehyde dehydrogenase 1 family member A1)
- PCNA (proliferating cell nuclear antigen)
- CNDP2 (carnosine dipeptidase 2)
- LDHD (lactate dehydrogenase D)
- HLA-DMA (major histocompatibility complex, class II, DM alpha)
- FASTKD5 (FASTK mitochondrial RNA regulator 5)
- PCCB (propionyl-CoA carboxylase subunit beta)
- MAPK13 (mitogen-activated protein kinase 13)
- OXA1L (OXA1L mitochondrial inner membrane insertase)
- DDIT4 (DNA damage inducible transcript 4)
- HSPA4 (heat shock protein family A (Hsp70) member 4)
- CNOT8 (CCR4-NOT transcription complex subunit 8)
- SCG3 (secretogranin III)
- IDH3B (isocitrate dehydrogenase (NAD(+)) 3 non-catalytic subunit beta)
- GRIA2 (glutamate ionotropic receptor AMPA type subunit 2)
- MAGEA9B (MAGE family member A9B)
- SOX12 (SRY-box transcription factor 12)
- NOL4 (nucleolar protein 4)
- PLIN2 (perilipin 2)
- PABPC1 (poly(A) binding protein cytoplasmic 1)
- EXT1 (exostosin glycosyltransferase 1)
- DDX25 (DEAD-box helicase 25)
- AADAC (arylacetamide deacetylase)
- DOK5 (docking protein 5)
- LRP1B (LDL receptor related protein 1B)
- UBC (ubiquitin C)
- KRT7 (keratin 7)
- CMTM6 (CKLF like MARVEL transmembrane domain containing 6)
- ATP5F1E (ATP synthase F1 subunit epsilon)
- RBM34 (RNA binding motif protein 34)
- CALM2 (calmodulin 2)
- GLOD4 (glyoxalase domain containing 4)
- LZTS3 (leucine zipper tumor suppressor family member 3)
- CCDC102B (coiled-coil domain containing 102B)
- RALGAPB (Ral GTPase activating protein non-catalytic subunit beta)
- RPL38 (ribosomal protein L38)
- AQP4 (aquaporin 4)
- ACTG1 (actin gamma 1)
- DDRGK1 (DDRGK domain containing 1)
- ANGPTL4 (angiopoietin like 4)
- RPL19 (ribosomal protein L19)
- ZNF107 (zinc finger protein 107)
- DCTN4 (dynactin subunit 4)
- CNKSR3 (CNKSR family member 3)
- NPTX1 (neuronal pentraxin 1)
- RALY (RALY heterogeneous nuclear ribonucleoprotein)
- SAGE1 (sarcoma antigen 1)
- KCNJ16 (potassium inwardly rectifying channel subfamily J member 16)
